Gene set: Striatum RNA M41 Module (Lightsteelblue1) PMID26900923
Species: Homo sapiens
Database: Enrichr library HDSigDB Human 2021
Study: PMID:26900923
Set type: gene signatures collected for Huntington's disease research
Resource: https://www.hdinhd.org/

Genes (221):
ACADM, ACSM5, AMZ2, ANKMY2, ANKRD46, ANKRD6, AP1S2, ARL4A, ARL6, ARMC8, ATP8A1, ATXN3, ATXN7L3B, BBS4, BEX4, BRDT, BTRC, C1D, CASD1, CCDC112, CCDC42, CCNY, CCSAP, CDC42SE2, CDH7,
CDKL4, CDKN2AIP, CEP57, CFAP97, CHASERR, CHIA, CHSY1, CNTLN, COA5, CPNE8, CSTF3, CYRIA, DCPH1, DDX20, DHX40, DLX5, DNAAF11, DOC2B, DYNC2LI1, EBF1, EDA, EPHB6, ERCC5, ERMAP, EWSR1,
EXOC6, FAM78B, FANCL, FBXO25, FBXO4, FOXP2, FUS, GEMIN6, GHR, GMCL1, GMCL2, GMFB, GNL2, GORAB, GPAT3, GPC6, GPR174, GRIA1, GRIA2, GTF2H1, GUCY1B1, HMGCLL1, HNRNPD, HNRNPL, HNRNPR,
HNRNPU, HP1BP3, HS3ST5, HS6ST2, HTATSF1, ICA1L, IFT70A, IFT70B, ING2, INSM1, JADE3, KCTD8, KDM4C, KLHL13, LAMB1, LAMP5, LANCL1, LDB2, LDHA, LIN7C, LIX1, LMO3, LMO4, LPL, LRATD2,
LRRC4C, LSM8, MAK, MAK16, MAP2K1, MATR3, MFSD8, MIOS, MMD, MME, MPP1, MPV17L, MSANTD3-TMEFF1, MSL2, MTDH, MTERF2, MYH8, NEGR1, NEK11, NFYB, NKAIN2, NOL4, NONO, NSG2, NT5E,
NUCKS1, NUP107, NXPH2, OPHN1, OPRK1, ORC5, ORC6, P2RY1, PARP2, PBX3, PEX26, PHF14, PKIA, PLAAT1, PLPP5, PLPPR1, PNP, POLR3G, POSTN, PRKAR2B, PRPF39, PTPRE, PWP1, PWWP3B, QPCT,
RAB27B, RAB3B, RAP2B, RAPGEF6, RBM24, RBM48, RFX3, RIOX2, RNF180, RNF32, ROBO2, RPGR, RTN1, RUNDC3B, SCG2, SDC2, SEC22C, SEMA3A, SEMA3E, SERTAD4, SHROOM2, SIRPA, SIRPB1, SIRPG, SLC16A2,
SLC25A14, SLC25A16, SMPDL3B, SOX1-OT, SP3, SPIN1, SPPL2A, SSBP2, STXBP5L, TAC1, TAF1B, TERB1, THUMPD1, TIMM29, TLL1, TMEFF1, TMEM161B, TRMT6, TSHZ1, TUG1, TWNK, UBQLN2, USP1, USP3, VAMP4,
VPS4B, WASF1, WDR17, WNT2, WTAP, XRN2, YPEL1, ZFP3, ZFP82, ZIK1, ZMYND11, ZNF121, ZNF239, ZNF267, ZNF277, ZNF280B, ZNF780A, ZNF836, ZNF841, ZXDA, ZXDB
